# valine GSE62673 mcf7:163

Organism: Homo sapiens
Source: Enrichr library MCF7 Perturbations from GEO
Set type: genes differentially expressed in MCF7 cells after a perturbation
Resource: http://www.ncbi.nlm.nih.gov/geo/

Up-regulated or higher (283):
USP18, KLF3, C8orf33, SMG9, DUSP4, LIN37, FLRT3, IER5, XPOT, PPCDC, NAV2, PPP1R15A, PARP12, CDKN1A, H2BC21, CEBPG, ZFR, DEPTOR, LAMP3, PRPF38B, RBCK1, NFKBIA, ELOA-AS1, GADD45A, NOC3L,
SYNE3, TAP1, AMMECR1, ASS1, OVOL1, STAT1, S100A7, NOP56, GCC1, KIF18A, ZNF140, PQBP1, TOMM70, TMEM230, TTC1, COX20, KLF4, LETMD1, PRELID3A, HPGD, ALDH3B2, MID1IP1, SYNE1, HERPUD1, PARP6,
SAMD9, BTG2, NR3C1, BIRC3, GPR37L1, EFNB2, H2BC11, TANC2, DDIT4, AARS1, BAG1, SP110, TRIM16, ZRSR2, ZNF195, KLK11, RDH16, H4C15, H1-0, NIBAN1, COQ2, DCLK1, IFIT3, CA8, ETS2,
RHOC, ASNS, EIF1, ZFAND3, TRIB3, EPAS1, P2RX5, CCN5, CLK4, S100A9, UPF3B, RNF44, VEGFA, TXNL4B, AOPEP, UFM1, OASL, RELB, SOX9, CYP1A1, LYRM1, DTWD1, OAS3, AKIRIN2, KLF5,
HMOX1, NEAT1, DET1, YARS1, MARK3, TRMT13, PHF21A, RSRP1, DUSP10, ZNF592, IFIT1, CCNK, PP14571, SNHG3, PRPH, ADM, WDR33, WNT4, NEDD9, AIRIM, CXCL8, CLGN, PHLDA1, ESRP1, RAB25,
BDKRB2, KLK6, VEZF1, OAS2, ZFAND1, FNBP4, H2BC10, DHRS2, SHFL, JUN, ISG15, CUEDC1, CEBPB, PLA2G4C, ICAM1, KCNE4, DNAJB9, ICAM4, TAF1A, WARS1, TIMP3, ZNF263, TNFAIP3, DPF2, SAT1,
PHGDH, RND3, SPOCK1, CCNB1IP1, H2BC4, GADD45B, LCN2, OXTR, MARS1, KDM6B, RPS6KA2, CD44, H2BC5, CDC25B, FILIP1L, ABCG1, N4BP3, SURF2, IFI27, IFIH1, CENPE, ZNF184, CLK1, KRT10, BTG1,
GDF15, OPTN, MTUS1, GTPBP2, SLC15A2, OAS1, BCL6, FXYD3, CARS1, S100P, KLHL24, RNF113A, ZMYM5, HIRIP3, OARD1, KCTD15, PRKRIP1, IFI6, THAP9-AS1, SMG5, PPM1E, SINHCAF, INHA, MARCKS, CD55,
IFIT5, NFIL3, EFNA1, DHRS3, KRT83, TENT5A, GLRA3, AHR, TNF, H2AC25, RASSF1, OR7E14P, IRF7, CBX4, DNAJB6, ZSCAN9, CLIC4, SLC7A11, KHDC4, SIK1, FIP1L1, PSPC1, IRF9, LOC100287515, HNRNPL,
SYNGR3, CDK7, AKAP17A, SNHG32, DDIT3, IRF1, SLC7A5, MAFF, ANXA3, TXNIP, SARS1, ZNF84, JUNB, DDX60, RIGI, SLPI, TAF1D, SLC3A2, ZC3H7A, AQP3, ATF3, H1-10, EIF1B, MRPS18B, PIBF1,
ZNF606, IFRD1, SGPP1, AGA, LIAS, TSC22D3, MX1, SF3A2, CLUHP3, PPP1R11, CHAC1, KRT81, CSNK1A1, KLF10, RRP1, CCL20, TES, KIF20A, MIR22HG, GEM, EIF4A2, PSMB9, SERPINA3, ATF4, DLX2,
BBC3, ISG20, MAP1LC3B, GREB1, ZFY, STEAP1, EDN1, TBC1D3H

Down-regulated or lower (317):
ARHGEF9, SNX10, HTRA1, UGT2B17, LPAR2, WDR76, CRYZ, TLCD3A, ARMCX1, MCMBP, F2RL1, DNMT1, UFD1, SNRPG, SPAG4, MYH10, HSD17B6, NOC4L, PREP, OLFML2A, CPNE1, HMGCS1, BNIP3, HAUS7, MCM6,
GSTO1, SCD, HPRT1, HSPA2, RRM1, CTH, RAC3, RDH14, PRPS2, TCIRG1, NETO2, LOC100506935, LRP8, EPM2AIP1, INSIG1, PSMG1, ISOC2, ELOVL6, UNG, CASP8AP2, IFT70A, PCYOX1L, LAMTOR2, DHCR24, HSPH1,
FANCG, ACAT2, POLD1, COL9A3, INPP5F, B3GNT1, PYGL, IDI1, FEN1, SLC27A2, ERCC6L, CACYBP, VRK1, RABIF, ASMTL, AKR7A2, CENPI, EHHADH, ASCL1, CORO1A, UBL4A, MCM2, SMPDL3A, CDC45, RASA4,
PDK3, NDRG1, NUDT1, MIS18A, USP11, C11orf71, ASRGL1, CAP1, DLAT, SRR, IGFLR1, KLHL2, MSH2, NASP, CCNE1, CCDC22, KCNJ8, MTHFD1, SLC20A1, DHCR7, TUBG1, ABHD3, GJA1, GINS2, TOMM40,
PNKP, IDH2, LGR4, GNG4, POLQ, DHX9, ORC1, ALDH6A1, HSP90AB1, NECTIN3, LHX2, POP7, QPRT, MAGOHB, RPA1, SETMAR, LDHA, COMMD4, NDRG4, ALDH9A1, GYS1, LRPAP1, NTAQ1, LIPA, PHTF1,
MICB, GINS4, MCM4, IMPA2, RECQL4, TMEM97, CRYBG1, CENPQ, RAD54L, MAD2L1, ACD, DCXR, FDPS, CCDC69, MCM5, TCP1, HSPE1, SKP2, DTL, PFKP, SARS2, LDHB, TMEM121, GMDS, QARS,
ACSS3, TNFRSF11B, FN3KRP, SNRPA1, SLC25A1, CSPG5, ACADSB, TMSB15A, GALK1, PRRG1, CDC6, IFT25, SUV39H2, SNRNP25, CHRNA5, FADS1, UBR7, BCKDK, TMT1A, PODXL, PIR, GNB5, ALDH7A1, DHRS1, NSDHL,
CEBPA, FA2H, HAUS5, CPM, GORASP2, CALR, PSMD8, MRPS2, NRGN, PCDH7, DNAJC22, NXN, PCNA, BTBD1, GBE1, TRIP13, GYG2, CD302, HSD17B11, MANSC1, UBA5, MCM3, COCH, RECQL, POLA1,
MTMR4, BRINP3, USP5, NDRG2, PDZRN3, FKBP1B, EGLN3, KLHDC3, SLC38A6, ACTR6, TTI1, MICALL2, NUP62CL, SOAT1, SHCBP1, PCYOX1, ENO2, CTNNAL1, OLA1, SELENOW, TIMP2, ELOVL4, MAP3K6, HSPA14, COQ6,
TBCCD1, POLE2, PSMD13, FABP5, SACS, GALNT12, SPOUT1, PDLIM1, OAT, KDELR3, COX16, MPHOSPH9, LIG1, CARHSP1, CKB, DOCK10, KCNS3, HELLS, MAP4K2, MICA, PCYT2, HAT1, DCTN5, MCM10, ALDOC,
SQLE, FLNA, RPS6KA1, AACS, BLMH, POLD2, RFC5, MSMB, RAD51AP1, TPST1, ISYNA1, GPER1, RBM14, ADH5, FPGS, DCLRE1B, DHFR, SNX17, SH2B3, AUH, APOBEC3B, FDFT1, FHOD1, BDH1, RRM2,
ALG6, TK1, PLOD1, CCNA2, UCKL1, ORC3, FZD2, NES, CBR3, GMCL1, CHAF1B, ECI2, MFAP2, NDUFA9, GALNT11, GDF1, SERPINH1, DSN1, LYN, TRAIP, ASF1B, CAMK1, RIOX1, SALL2, AMDHD2,
RNASEH2A, TIPIN, EAF2, FANCI, CFAP20, SPC25, PRDX6, PRPS1, WDR77, HSPA8, MSMO1, PLCG2, HPSE, C6orf62, SEMA4D, RBM12, CLN6

Study: GSE62673
